# hydroquinine-2767

Organism: Homo sapiens
Source: Harmonizome dataset CMAP Signatures of Differentially Expressed Genes for Small Molecules
Set type: small molecule perturbation
Association: gene-small molecule associations by differential expression of gene following small molecule perturbation
Measurement: gene expression by microarray

Increased expression (99):
- SLC8B1 (solute carrier family 8 member B1)
- RPLP2 (ribosomal protein lateral stalk subunit P2)
- PRKCI (protein kinase C iota)
- ZNF3 (zinc finger protein 3)
- NME5 (NME/NM23 family member 5)
- EXT1 (exostosin glycosyltransferase 1)
- RPGRIP1 (RPGR interacting protein 1)
- TDRD3 (tudor domain containing 3)
- SYNJ2 (synaptojanin 2)
- CRTC1 (CREB regulated transcription coactivator 1)
- SH2B1 (SH2B adaptor protein 1)
- PKNOX1 (PBX/knotted 1 homeobox 1)
- APBA1 (amyloid beta precursor protein binding family A member 1)
- ZBTB6 (zinc finger and BTB domain containing 6)
- CD58 (CD58 molecule)
- SLC24A1 (solute carrier family 24 member 1)
- ST8SIA4 (ST8 alpha-N-acetyl-neuraminide alpha-2,8-sialyltransferase 4)
- EMSY (EMSY transcriptional repressor, BRCA2 interacting)
- RERE (arginine-glutamic acid dipeptide repeats)
- EGFL7 (EGF like domain multiple 7)
- TTLL4 (tubulin tyrosine ligase like 4)
- PYY (peptide YY)
- AP1S1 (adaptor related protein complex 1 subunit sigma 1)
- DVL3 (dishevelled segment polarity protein 3)
- RYR1 (ryanodine receptor 1)
- HMOX1 (heme oxygenase 1)
- ATP8B2 (ATPase phospholipid transporting 8B2)
- IFT140 (intraflagellar transport 140)
- CDC14A (cell division cycle 14A)
- TGFBR2 (transforming growth factor beta receptor 2)
- XRCC4 (X-ray repair cross complementing 4)
- BBS9 (Bardet-Biedl syndrome 9)
- SLC25A37 (solute carrier family 25 member 37)
- CYP1A1 (cytochrome P450 family 1 subfamily A member 1)
- HFE (homeostatic iron regulator)
- FLJ11292
- COL1A1 (collagen type I alpha 1 chain)
- EML2 (EMAP like 2)
- NF1 (neurofibromin 1)
- BAX (BCL2 associated X, apoptosis regulator)
- JPT2 (Jupiter microtubule associated homolog 2)
- BUB1 (BUB1 mitotic checkpoint serine/threonine kinase)
- TAF1 (TATA-box binding protein associated factor 1)
- ATP11A (ATPase phospholipid transporting 11A)
- DSC2 (desmocollin 2)
- KCNQ2 (potassium voltage-gated channel subfamily Q member 2)
- FXYD5 (FXYD domain containing ion transport regulator 5)
- CD84 (CD84 molecule)
- H1-3 (H1.3 linker histone, cluster member)
- GYG2 (glycogenin 2)
- DYRK1A (dual specificity tyrosine phosphorylation regulated kinase 1A)
- CAMKK2 (calcium/calmodulin dependent protein kinase kinase 2)
- LARP4B (La ribonucleoprotein 4B)
- FRMD8 (FERM domain containing 8)
- PLCH1 (phospholipase C eta 1)
- MAPK14 (mitogen-activated protein kinase 14)
- ICOSLG (inducible T cell costimulator ligand)
- SOX30 (SRY-box transcription factor 30)
- SLC67A1-AS (SLC67A1 antisense RNA)
- PIP5K1A (phosphatidylinositol-4-phosphate 5-kinase type 1 alpha)
- PTPN12 (protein tyrosine phosphatase non-receptor type 12)
- TMEM209 (transmembrane protein 209)
- GRM2 (glutamate metabotropic receptor 2)
- CAMK4 (calcium/calmodulin dependent protein kinase IV)
- ZNF551 (zinc finger protein 551)
- CHST8 (carbohydrate sulfotransferase 8)
- BCL2A1 (BCL2 related protein A1)
- NR4A1 (nuclear receptor subfamily 4 group A member 1)
- DDX28 (DEAD-box helicase 28)
- ZMIZ2 (zinc finger MIZ-type containing 2)
- CAMK2B (calcium/calmodulin dependent protein kinase II beta)
- PSAT1 (phosphoserine aminotransferase 1)
- CYP2A6 (cytochrome P450 family 2 subfamily A member 6)
- HOMER3 (homer scaffold protein 3)
- PLK4 (polo like kinase 4)
- KLHL25 (kelch like family member 25)
- DYNC1LI2 (dynein cytoplasmic 1 light intermediate chain 2)
- PHTF2 (putative homeodomain transcription factor 2)
- SAMSN1 (SAM domain, SH3 domain and nuclear localization signals 1)
- MARK4 (microtubule affinity regulating kinase 4)
- TRIM36 (tripartite motif containing 36)
- ARID1A (AT-rich interaction domain 1A)
- MAP4 (microtubule associated protein 4)
- WIPI2 (WD repeat domain, phosphoinositide interacting 2)
- CDKN1C (cyclin dependent kinase inhibitor 1C)
- RBMS2 (RNA binding motif single stranded interacting protein 2)
- RTN2 (reticulon 2)
- COX6A2 (cytochrome c oxidase subunit 6A2)
- BTN3A1 (butyrophilin subfamily 3 member A1)
- TENT5C (terminal nucleotidyltransferase 5C)
- DCAF15 (DDB1 and CUL4 associated factor 15)
- S100A8 (S100 calcium binding protein A8)
- CYLD (CYLD lysine 63 deubiquitinase)
- MPL (MPL proto-oncogene, thrombopoietin receptor)
- SLCO3A1 (solute carrier organic anion transporter family member 3A1)
- MRPS18C (mitochondrial ribosomal protein S18C)
- HNMT (histamine N-methyltransferase)
- WNT16 (Wnt family member 16)
- SCHIP1 (schwannomin interacting protein 1)

Decreased expression (98):
- ACSF2 (acyl-CoA synthetase family member 2)
- ACTL8 (actin like 8)
- ACTR8 (actin related protein 8)
- ADCY6 (adenylate cyclase 6)
- AGBL5 (AGBL carboxypeptidase 5)
- AGPAT3 (1-acylglycerol-3-phosphate O-acyltransferase 3)
- AHDC1 (AT-hook DNA binding motif containing 1)
- ALAS1 (5'-aminolevulinate synthase 1)
- ALKBH4 (alkB homolog 4, lysine demethylase)
- ALPK1 (alpha kinase 1)
- ANXA2P3 (annexin A2 pseudogene 3)
- APOO (apolipoprotein O)
- ARMC6 (armadillo repeat containing 6)
- ARMC7 (armadillo repeat containing 7)
- BBC3 (BCL2 binding component 3)
- BCORL1 (BCL6 corepressor like 1)
- C1orf159 (chromosome 1 open reading frame 159)
- C1QTNF3 (C1q and TNF related 3)
- CALCOCO1 (calcium binding and coiled-coil domain 1)
- CBX7 (chromobox 7)
- CCDC85C (coiled-coil domain containing 85C)
- CIDEC (cell death inducing DFFA like effector c)
- CLCN2 (chloride voltage-gated channel 2)
- CNR2 (cannabinoid receptor 2)
- CYP27B1 (cytochrome P450 family 27 subfamily B member 1)
- DGCR11 (DiGeorge syndrome critical region gene 11)
- DIXDC1 (DIX domain containing 1)
- DYRK4 (dual specificity tyrosine phosphorylation regulated kinase 4)
- ENTREP1 (endosomal transmembrane epsin interactor 1)
- FCHO1 (FCH and mu domain containing endocytic adaptor 1)
- FCHSD2 (FCH and double SH3 domains 2)
- FGL1 (fibrinogen like 1)
- GABRB2 (gamma-aminobutyric acid type A receptor subunit beta2)
- GFOD1 (Gfo/Idh/MocA-like oxidoreductase domain containing 1)
- GPATCH3 (G-patch domain containing 3)
- GPR143 (G protein-coupled receptor 143)
- H2AC16 (H2A clustered histone 16)
- H4C4 (H4 clustered histone 4)
- HOXC11 (homeobox C11)
- HTR1E (5-hydroxytryptamine receptor 1E)
- IL22 (interleukin 22)
- INF2 (inverted formin 2)
- KIAA0513 (KIAA0513)
- LGALS3BP (galectin 3 binding protein)
- LINC03124 (long independently transcribed non-coding RNA 3124)
- LZTR1 (leucine zipper like post translational regulator 1)
- MAN2C1 (mannosidase alpha class 2C member 1)
- MCMBP (minichromosome maintenance complex binding protein)
- MXD3 (MAX dimerization protein 3)
- MYH9 (myosin heavy chain 9)
- MYL5 (myosin light chain 5)
- MYO1F (myosin IF)
- N4BP3 (NEDD4 binding protein 3)
- NALF2 (NALCN channel auxiliary factor 2)
- NCSTN (nicastrin)
- OSMR (oncostatin M receptor)
- PACS1 (phosphofurin acidic cluster sorting protein 1)
- PC (pyruvate carboxylase)
- PCDHB3 (protocadherin beta 3)
- PGPEP1 (pyroglutamyl-peptidase I)
- PHC1 (polyhomeotic homolog 1)
- PIGL (phosphatidylinositol glycan anchor biosynthesis class L)
- PLCG2 (phospholipase C gamma 2)
- PLEKHB1 (pleckstrin homology domain containing B1)
- PODXL (podocalyxin like)
- PODXL2 (podocalyxin like 2)
- PTPN14 (protein tyrosine phosphatase non-receptor type 14)
- RAB8B (RAB8B, member RAS oncogene family)
- RIBC2 (RIB43A domain with coiled-coils 2)
- SAYSD1 (SAYSVFN motif domain containing 1)
- SEMA4D (semaphorin 4D)
- SHARPIN (SHANK associated RH domain interactor)
- SIDT1 (SID1 transmembrane family member 1)
- SMG9 (SMG9 nonsense mediated mRNA decay factor)
- SMPDL3B (sphingomyelin phosphodiesterase acid like 3B)
- SPHK1 (sphingosine kinase 1)
- STAG3L1 (STAG3 cohesin complex component like 1 (pseudogene))
- STX1A (syntaxin 1A)
- TESC (tescalcin)
- TFRC (transferrin receptor)
- TMEM120B (transmembrane protein 120B)
- TMEM121 (transmembrane protein 121)
- TMEM132A (transmembrane protein 132A)
- TRAIP (TRAF interacting protein)
- TRPV1 (transient receptor potential cation channel subfamily V member 1)
- TSPYL2 (TSPY like 2)
- TTC23 (tetratricopeptide repeat domain 23)
- TTC31 (tetratricopeptide repeat domain 31)
- TUBA3D (tubulin alpha 3d)
- TXLNA (taxilin alpha)
- VGF (VGF nerve growth factor inducible)
- VPS37B (VPS37B subunit of ESCRT-I)
- ZNF34 (zinc finger protein 34)
- ZNF428 (zinc finger protein 428)
- ZNF532 (zinc finger protein 532)
- ZNF768 (zinc finger protein 768)
- ZNF862 (zinc finger protein 862)
- ZSCAN31 (zinc finger and SCAN domain containing 31)
